Organism: Mus musculus
Source: Enrichr library RNAseq Automatic GEO Signatures Mouse
Set type: genes differentially expressed between conditions of a GEO RNA-seq study

Up-regulated or higher (250):
Arhgap29 Spata31e2 Scnm1 Scgb1b2 Slc52a3 Adgrf1 Pald1 Speer4e2 Htr1d Chl1 Gm11430 Mcpt4 Sbspon Khdc1b Gucy2c Pde9a Pde3b Lpcat2 Cyp11a1 Galc Afap1l1 Scgb1b20 Nat8f3 Sting1 Olfml3
Igha Calca Tec Gm17019 Fbp1 Ttc22 Kank4 Enpp3 Cd44 Fmo6 Aqp5 Cd14 Notch4 Twist2 Acp5 Mdk Srms Snx24 Sema7a Tpsab1 Ramp2 Gm11735 Casp4 RP24-152F23.5 Lrrc7
Cxcl15 Sim2 Gm21149 Ppic Itm2c Arhgef40 Scgb2b7 Acsl6 Atp13a4 Sema5a Tgfb1 Ksr1 Rin3 Ecscr Hpse Nat8f6 Unc5cl Nxpe4 Ctsh Rnf145 N4bp3 Gm21083 Cracr2a Kcnj15 Serpinb11
Fxyd5 Chrnb1 Arhgef2 Fcgr3 Clic5 Plaur Mre11a Mcpt2 Scgb1b3 Ccdc136 Scgb2b17 Pcsk5 Gm20775 P4ha2 Gipc1 Glmp Ly6g6e Lman1l RP23-253I14.4 Bcl3 1700011L22Rik Lysmd1 Flvcr2 Ifitm3 Bpifb5
Lgals7 Otulinl Otos Mertk Gjb1 H2-T24 Scgb2b19 Selenop Ly6c1 Dnai1 Asph Aldh2 Dipk1b Mfsd1 F5 Rprml Steap4 Erg Cpa3 Doc2b Rhd Ptprn2 Serpina3n Chst12 Gabra4
Scgb2b18 Hsd3b7 Sytl3 Wdr62 Sec14l2 Eif2d Rtl1 Maged2 Sema3f Srgn Zbtb7c Bricd5 Vav3 Mrgprb1 Adrb2 St3gal4 Atp8a1 Cma1 Kcnn4 Epb41l2 Slfn2 Enho Cdh8 Ifitm2 Gramd1b
Tektip1 Igfbp7 Alms1-ps2 Nxpe2 Gm12872 Agpat4 Ms4a2 Dcpp2 Cyp26a1 Hapln4 Krt2 Itih6 Nat8f7 Gprc5a Alms1 Cd38 Slfn9 Thsd1 Lbp Bcl2l15 Defb2 Eva1b C5ar2 Ccl20 Cdk14
Scgb2b15 RP24-152F23.1 Pstpip2 Pld3 Atp2a3 Dhx40 Creb3l1 Lcn2 Mia Lat2 Mfge8 Pard6g Tesc Pde2a Tcn2 Kcng4 Cp Lgals3bp Ada Endou Dapl1 Six3 Ctsc Ybx3 Cbfa2t3
Otof Palmd Dcpp1 Eif2ak4 Maf Kitl Tecpr1 Aldoc Il1rl1 Armh4 Scgb2b20 St6galnac1 Pafah2 Kcnb1 Dlk1 Slc12a8 Hrh3 Rap1gap Gm21190 Gpr31b Galnt7 GM10702 Vsig10l St6galnac4 Cd300a
Spdef Bsg Speer4d Angpt2 Ly6a Slc25a24 Fbp2 Lao1 Lrg1 Mroh4 Bace2 Abcg1 Ecm1 Prr5l Dok1 Man2b1 Tpsb2 Smim33 Wfdc18 Lrig1 Otop1 Vipr1 Nr4a1 Fmo3 Speer4e1

Down-regulated or lower (250):
5033404E19Rik, 9130008F23Rik, 9130230L23Rik, 9530002B09Rik, Abhd3, Abo, AC164883.2, Acox3, Acrbp, Acsm3, Adcy8, Add3, Adora1, Adrb3, Akr1c12, Akr1c13, Aldh1l1, Aldh3a2, Alox15, Ang4, Ang5, Ang6, Angptl4, Ank, Aoc1l3,
Arhgef28, Aspa, Asrgl1, Ass1, Atp2c2, Atp6v1g3, Azgp1, B4galnt3, Baalc, Bank1, Bex1, Bglap3, Bsnd, C2cd4a, C2cd4b, Ca1, Cab39l, Cacna1i, Caln1, Cbr2, Cbs, Ccdc80, Ccdc93, Ccl11, Ccn2,
Ccnd1, Ccnd2, Cdcp3, Cdh17, Cdh20, Cdkn2c, Cdx1, Ceacam2, Cela1, Cers3, Cfap53, Chrna4, Cib4, Clca1, Cldn23, Clec2h, Clic6, Clmn, Clps, Cnnm4, Coch, Cpne5, Crabp1, Cryab, Csta1,
Cyp2a5, Cyp2b10, Cyp3a57, Cyp4v3, Dach2, Dcxr, Dgat2, Dpy19l3, Edn2, Eepd1, Eif4ebp1, Emb, Entrep2, Ephb6, Erln, Esr2, Fam171b, Fbl-ps2, Fbxo32, Fcamr, Fchsd2, Fgfbp1, Fhl1, Fhl2, Flnc,
Fndc5, G6pc2, Galnt17, Galnt5, Gm1123, Gm12622, Gm14542, Gm14621, Gm34701, Gm3486, Gm9765, Gnmt, Gpx3, Gpx8, Gramd2a, Grik2, Gsdmc4, Gstm5, Gstm6, Gstm7, Guca2a, Gucy2g, Gvin5, Habp2, Havcr1,
Hdac9, Hebp2, Hepacam2, Hspb7, Ibsp, Igfbp2, Ip6k2, Itga5, Itln1, Kcng2, Kcnk3, Kcnn3, Kel, Klk1b24, Klkb1, Lhfpl1, Liph, Lpin1, Lrrc31, Mapk13, Mat2a, Mc5r, Mepe, Mfhas1, Mgll,
Mpped2, Mpzl3, Mrgprc2-ps, Mug1, Mustn1, Myh2, Myo1a, Myot, Nat8l, Nfe2l3, Odam, P2rx2, P2rx6, Pappa2, Papss2, Paqr8, Parm1, Parp3, Pde1a, Pdzk1, Pdzk1ip1, Ggt1, Phf19, Phgr1, Pigr,
Pirt, Pla2g4a, Plekhb1, Plekhd1, Pls1, Plscr1, Pmm1, Polr3g, Postn, Prlr, Proc, Prr18, Prrg1, Psca, Ptgdr, Ptprz1, Pxylp1, Qng1, Rab17, Rab9b, Rap1gap2, Rasgrf1, Rasl11b, Rgs2, Rgs4,
Rimklb, Rnf130, Rnf186, RP24-96N12.4, Rxrg, S100a4, Sack1b, Sack1f, Selenbp1, Setdb2, Slc10a5, Slc26a4, Slc45a3, Slc4a8, Slc4a9, Slc5a9, Slc6a20a, Slc9a2, Smco4, Smgc, Sp100, Sp140l2, Spc25, Spink1, Sult1c2,
Sytl5, Taf7l, Tceal5, Tekt5, Tesk2, Tex24, Tgm5, Timp4, Tln2, Tmem139, Tmem163, Tmem45a, Treh, Trpm3, Trpv6, Ugt2b34, Ugt2b35, Uts2r, Vmn2r-ps54, Vnn3, Wfdc3, Xkr9, Zc2hc1a, Zc3hc1, Zfp937

Gene set: Investigating Tmprss2-Erg Homozygous Prostate GSE61008 1
Study: GSE61008
